# K562 SODIUM PHENYLBUTYRATE 10NM 24H

Organism: Homo sapiens
Source: Enrichr library Sciplex Drug Perturbation Signatures 2025
Set type: genes differentially expressed after treatment with a drug or compound
Resource: https://jaspar.elixir.no/

Up-regulated or higher (499):
RETREG2, RUNX1, TCP1, KIF1B, TBC1D4, THAP7, FCHSD2, USP15, EZH2, ANLN, SEC16A, NIT1, CDKAL1, WRN, DESI2, TRAPPC12, RPL15, PCM1, CREBBP, SFMBT2, USP9X, UBE2N, NCKAP1, TAF3, DSG2,
TMEM245, NVL, GYS1, ARB2A, RNF213, GABRG3, UVRAG, PPM1B, SLC33A1, SFT2D2, IRF3, STIM1, TM9SF4, SPRED1, F8, POFUT1, RBM15, OXNAD1, MRPL37, TM9SF3, DARS1, CCDC12, PDSS2, KIF2A, EEF2,
TMEM63A, ALG12, STX7, HBG1, EIF5B, PHTF2, ESYT2, FAM117A, EPRS1, ZNF718, ZEB2, SLC11A2, SNRPD2, RBMX, FAF1, SNX9, ADGRE5, STON2, RPS10, USP4, ACOD1, NLRP1, NEDD1, ATP13A3, MBNL1,
ADPGK, ARID2, IL6ST, ACTG1, ZNF440, NEDD4, PTGER3, STAT3, RCOR1, MRPS21, EDEM2, NAP1L1, QKI, SLC25A16, INSIG1, FRYL, HBG2, RBBP8, GMCL1, TBC1D2, ARHGAP18, TTC17, UBR2, NONO, TNIK,
TTC27, SLC20A1, HM13, KIAA0232, LDHA, SMC3, SF3A3, HIRA, IBTK, CCSAP, RBL1, SCD, CEP44, NT5C3A, NUP205, KMT2C, SMC4, MLLT10, XPO7, SRRM2, MTOR, RAI14, JRK, TAC4, LETMD1,
RAD23B, PRRC2B, TNFRSF1B, ZNF207, NRIP1, TTK, CES2, HYCC1, DNAJB14, CHD1, MIGA2, ASXL2, TMEM131L, SAMD1, MAML2, FANCC, CALU, PSMA1, ZNF124, CENPF, HMGCL, RHAG, TRAP1, SYCP2L, MRPS25,
LYRM4, PRKDC, EPC2, ABHD2, STARD7, ATG7, HYCC2, MUSK, ANK1, MTPN, CTCFL, SFXN5, RIPOR3, NUP160, ITGB3BP, PDIA3, SSBP2, ICE1, YY1, SORT1, SLC25A36, AARSD1, DNAJC5, JMJD1C, KTN1,
MMS22L, RSBN1, PHF19, CHD8, TXK, BDP1, TRIT1, WWC2, ZFPM2, CDC42SE2, LDLRAD3, FBXW9, CMIP, MSMO1, BRIP1, SMYD3, NMT1, ZNRF1, DTL, SMAP2, DAXX, LINS1, FLNC, CBFB, LRRC59,
MYO18A, BRINP3, ATG5, NUCB1, IL17RA, CLNS1A, CASP8AP2, GSE1, MAN1A1, PPM1A, PCGF5, DCTN5, GALNT10, TASOR2, RBM28, COX8A, TDG, RAB20, CD46, IMMP2L, POLR1A, NRF1, H3-3B, AFF1, GALNT2,
CAB39, CFDP1, NSD2, ENO1, ANKRD23, POU2F1, ATAD5, HMGB1, CBFA2T3, EPN1, ZNRF3, ADAM10, CFLAR, STMN1, CRPPA, DHCR7, ZDHHC14, HMGCS1, ELOVL5, SRD5A3, TYW1B, MCU, WDR4, LTAP1, ZFR,
TNPO3, SERPINB9, BLTP2, ACER3, FBXO11, ENPP3, FAM13A, RORA, SON, SZRD1, COX20, CAPZA1, UBE2G2, BST2, CPED1, SPRED2, PLOD3, TUT4, RCC1L, RB1CC1, RNASEH1, KCNH2, RRM1, SERBP1, AHI1,
ADAR, TXNDC12, TTI1, PXDN, CLTC, RNF149, ATF5, NUP153, NDUFA10, MLXIP, MDN1, TP63, MAPK1, TRAF3, AKAP12, NUP214, DOP1B, RARS2, BMP2K, PPIP5K2, TGOLN2, SSR2, FOXO3, PRRC2C, DNPEP,
PDCD11, NCK2, SLC35E1, GALNT11, FBH1, FANCB, E2F3, PHACTR2, NDUFAF6, CUL7, GOLPH3, EXOC6, BCL7A, VWDE, FANCA, CSPP1, MACROD1, KDM6A, UHMK1, CUL4A, TRPM7, DIAPH3, GLG1, ELP4, LOC112694756,
HPS1, ADGRV1, UNK, COG8, PIEZO1, SNRNP200, VWA8, TULP4, PTBP3, CCDC66, CNTNAP2, WDR82, GAK, UBN1, NLN, P4HB, UTP14C, ZBTB35, MAPKAP1, FBXW7, ZNF787, C2CD5, PTBP2, SUCLG2, RAB3GAP1,
AFDN, LCORL, GNAS, FDPS, SPC25, VMP1, EIF4H, HIPK2, SSR3, MYCBP2, SEPTIN6, ST3GAL2, SLC30A6, MOSMO, FAM193A, B3GALNT2, NIPBL, FNBP1, FOXN2, SUMF1, MCM4, MTHFD1, CHLSN, TMEM165, OSBPL3,
LEPROT, LAMP1, EHBP1, H3C12, RETREG3, SETD2, DHCR24, ZRANB3, ARHGAP24, CLEC16A, CD44, MKI67, ATP2A2, SMC6, TNFAIP8, NPM1, DIAPH1, PDLIM5, PKP4, KMT2A, TOP1, GTF3C4, FKBP5, NARS2, GANAB,
YWHAZ, ANTXR2, CAMKMT, SCN9A, PIBF1, PA2G4, EIF3A, UBE2B, RHPN2, ASCC3, PLK4, PDPR, UBN2, ATF6, RANBP2, PUM2, NOLC1, ENOSF1, RPTOR, UBA2, ANKRD12, HNRNPUL1, OTUD4, MECP2, PAICS,
MYADM, RPL36A, AKR7A2, RANBP9, RAD18, POLR2H, PRKAR2B, MARCHF6, YIF1B, VCL, NUDT3, DCP2, POTEF, MCM3, MAEA, ALDH1A2, PIP4K2A, VKORC1L1, ANKRD11, AFG1L, DNAJC6, ISG20L2, ACTR3, ANP32B, GDA,
PABPC1, GABRE, ERCC3, POLE, MTR, APOOL, CYSTM1, RSF1, USP34, TAX1BP1, ARPP19, TCF7L2, EIF3D, MFSD12, HIKESHI, NECTIN2, AFF3, PHB2, RNPS1, SRSF4, COG5, UBTF, SNTA1, TENT4A, PIK3CA,
DOCK9, CMSS1, HSP90AB1, TGFB1, SPCS3, ZMYND8, SEC61B, ANKIB1, IPPK, PRR11, HERC2, ARIH1, BRCA2, HAT1, TRA2A, SLC3A2, ZNF292, PEX14, RAB11FIP1, SEC24C, CORO1C, RAPGEF1, SART3, SMURF2

Down-regulated or lower (498):
ST13, ZNF83, PHF20, WBP1L, CRKL, TBC1D15, EIF4G3, STRBP, P4HA1, SUPT6H, NUMB, KDM2A, ADIPOR2, SDHB, URI1, DLG1, NUSAP1, TRAPPC8, MARK4, UBR4, CHD9, GRSF1, SNX29, SERP1, CSDE1,
DNA2, SUGP2, PPP6R3, TIMP1, TMC6, PCED1B, LUZP1, ABCC1, ABL1, CIZ1, PREPL, SKA2, CAPN2, FYRD1, CIAO2A, COPB2, RAD51B, HBE1, BPTF, SFTPA2, DLGAP3, LPIN1, MYO18B, EIF2B3, ADAM17,
ZYG11A, RTF2, VEZT, FTO, CSNK1A1, STX5, DAPK1, UQCRH, PLD3, FOXK2, ELF2, ZER1, CARD11, LIMS1, TRNAU1AP, SUPT3H, RAN, CEP170, FHIT, MTFR1, TGFBR3, HPCAL1, CRLF3, MYB, HOMER1,
GYPE, ANO10, DCAF10, HNRNPA3, TANC2, LUC7L3, BMPR2, BABAM2, GOLGA2, FBXO42, TXNDC11, DST, EIF4G1, NKTR, VPS53, TCF25, PRKX, AVL9, PSMB7, VPS13C, RNASE12, CTSB, TUBB, RNF111, NCOR1,
SSX2IP, EIF2AK1, ZNF175, AHCYL2, PALS1, CDC25C, MKLN1, FAM178B, NSMCE2, TTC7B, TASP1, MED12, DNMT3B, RCC1, PLEKHA2, CTDSPL2, WDTC1, RAB27A, ATG10, SSBP3, NEDD4L, ZNF33A, POLE2, TASOR, SMC1A,
CUX1, CDK17, MYO1E, RHOA, IQGAP1, RPS6KC1, SEC22A, FBXL13, CTBP2, ZNF121, DDX56, TCF12, LRBA, DHDDS, YME1L1, PPP5C, CDCA2, SUGCT, HECTD4, RNF157, TACC3, NGLY1, EXT1, ACBD3, RC3H1,
PPP3CA, APPBP2, SRPK2, MICAL3, MGAT5, YES1, RSPRY1, THRAP3, PRKCSH, RAP1B, UBE2G1, TAOK1, TMEM135, SPOP, CSE1L, OS9, PDXDC1, SPTBN1, GCLM, AMBRA1, RAD9A, MED15, HECTD1, METTL15, CLIP1,
CLIP2, SLC10A7, GARRE1, RCL1, CCDC47, ZBTB20, CEP290, DIS3L2, NCOA2, MEIS2, AMOTL1, EPB41, EVI5, ITCH, CORO2A, CACUL1, MARCHF7, CCDC57, CCNY, TNPO2, RPL23A, MMS19, MIB1, GPC5, SMARCAD1,
TRIM5, BIN3, PIK3CB, WDFY2, MIER1, UBE3A, RABGAP1L, FRS2, KRT8, AOPEP, RPS21, SRRM1, APBA2, XIAP, FBXO17, CSNK2A2, TEX10, KNL1, MFSD8, GTF2IRD1, AP1G1, TNRC18, HEXA, ITSN2, RSRC1,
BTBD1, NSD3, PRKCB, NDUFA5, TBC1D20, ASH1L, MAP3K14, CDCP1, ZNF280B, SMAD3, POLR1B, GON4L, MTREX, SLC25A23, TPR, TBC1D32, CLTA, PTK2, PNKP, POGZ, SYMPK, VPS37A, QRICH1, CCDC91, AIG1,
GART, SEC24D, SORCS1, RPS17, DCAF6, USP24, ANK3, ZNF445, USP39, TMEM184B, TLK1, OSBPL6, MON2, DOCK11, PNPT1, MLLT6, COMT, CNOT10, KIF4A, THOC2, BRCA1, MSH2, SCAF8, ABI1, EEA1,
RHOT1, UBR5, TBL1X, RPL7A, KLHL8, MED13, LAPTM5, HERC1, HSPA5, INPP5B, UBC, INTS9, PPP4R3A, SCAND3, ZCCHC10, UBE3C, PRNP, PACS1, HDGF, SLC25A42, NIBAN1, NF1, MTHFD1L, PTPRA, WWP2,
INO80, VASP, SH2B3, CALR, SP3, BCAT1, RERE, KRT18, CLSPN, ATXN2, TAOK3, UBR1, MLEC, JPT1, ASH2L, MAU2, RNF115, PPP4R1, RHBDD2, RAB6A, ZMYM4, ILRUN, PDE8A, FBXL20, NFAT5,
TOP3A, PHF21A, FAM241A, KIF14, ETF1, PLIN4, CDYL, CBR4, SERPINB6, TNPO1, ACBD6, FAM168A, CDC42BPA, RNF169, ATF7IP2, RICTOR, MAP7, SLC44A5, TNRC6B, GAPVD1, ST3GAL3, SLC38A1, ORC3, ACACA, NUP98,
RPLP2, ADD1, LARS2, PPM1D, HMGA1, ZNF611, CELF2, MYO3B, HNRNPH1, SELENOS, TBC1D22A, MAZ, XPC, B4GALT1, DDX6, MICU1, ARL8B, RLF, RPL38, UBE2R2, PLCL1, STAT5B, UBE2H, AK1, CCDC6,
WWOX, UBAC2, MYDGF, SRFBP1, ACTR3C, FNDC3B, DCAF7, JUND, RPS2, KAZN, KPNA2, TTC28, SLC39A3, AP2A2, PARD3B, MCAM, BCR, BAZ2B, LIN54, PDXK, TMCC1, SOS2, FZR1, CTCF, CSNK1D,
PKN2, AFF4, KIF13A, GPATCH8, CLIC4, PLIN3, DCP1A, HADHA, PHACTR4, VPS39, TLN1, KYNU, DOCK8, ZNF146, ANGPT1, CERS6, PELP1, CTNNA1, DENND4C, MAN1A2, NAA15, SSH2, ABCC4, ZFAND3, ABCB7,
CNOT6L, PDS5A, EXOC4, COPG2, DIP2B, HDAC8, PPIL2, GAPDH, SLC8B1, SLC7A11, GATAD2B, ATP1A4, XPO5, GOLM2, ARRB1, ACSM3, ZNF518A, TALDO1, UNC45A, SYAP1, ASPH, PTP4A2, CEP85L, UBA1, CFAP161,
BUB1, EIF2S3, NBAS, RTN4, KLHL20, USP6NL, EXO1, EML2, BRWD1, NBEAL1, FAM222B, RAB1A, ROCK1, SMURF1, YARS1, NR3C1, ARHGEF2, DPP8, VPS13D, DHX29, HSP90AA1, RNF168, DNM1, ATP5F1B, MROH1,
MYO1D, GOLGA4, SLC25A21, JAK2, COPB1, TYK2, FAM13B, PTS, ABCC5, SAFB, NFE2L2, PRELID2, WAC, AKAP11, MBD5, MSI2, BBX, KARS1, TRAPPC10, YWHAG, ATXN10, CUL2, BAZ1A
